# CES3

Organism: Homo sapiens
Source: Harmonizome dataset CM4AI KOLF21J CRISPRi Gene Perturbation Atlas
Set type: gene perturbation
Association: gene-gene perturbation associations by differential expression of gene A following perturbation of gene B
Measurement: gene expression by RNA-seq

carboxylesterase 3. This gene encodes a member of the carboxylesterase large family. The family members are responsible for the hydrolysis or transesterification of various xenobiotics, such as cocaine and heroin, and endogenous substrates with ester, thioester, or amide bonds. They may participate in fatty acyl and cholesterol ester metabolism, and may play a role in the blood-brain barrier system. This gene is expressed in several tissues, particularly in colon, trachea and in brain, and the protein participates in colon and neural drug metabolism. Multiple alternatively spliced transcript variants encoding distinct isoforms have been reported, but the biological validity and/or full-length nature of some variants have not been determined.[provided by RefSeq, Jun 2010] (NCBI Entrez Gene Database, 23491)

Increased expression (232):
PDYN, LCN12, TMEM71, GTSF1, AGAP2, POTEF, GTF2A1L, ALG10B, GLIPR1L2, SEMG1, OVOL3, BTC, PCDHGB5, OR2A7, NTRK2, PPP1R3C, IHO1, LRRC8C-DT, DEFB131B, HYPK, OIT3, NWD2, PRRT1B, LRRC52, FFAR4,
RTP3, TRIM77, HSD3B7, RSPO1, PAX7, OR10A2, TCHH, CCR3, SOX14, HES4, SLC22A6, UGT1A8, TRIM10, LOC105378220, NUGGC, OCSTAMP, TTLL8, NPIPA3, HLA-DPA1, PTGER1, ARSI, ASGR2, POSTN, PTGFR, ASMT,
SP5, C16orf82, MYOM3, PBOV1, CHRNB4, GNAT3, PTGS1, TMEM121, SCN2B, SPMIP7, CCDC198, TMEM271, LOC112694756, ANGPTL8, STX11, C1QTNF9B, ADRB1, ASB9, GRAP, TAFA3, CATSPERZ, CIMIP4, CSP2, CIMAP1D, LOC122526780,
H2BC12L, IQCN, JHY, ODAPH, OR9H1, TSPAN8, PCP4L1, LY6K, C10orf67, AMHR2, TRIM67, RAET1E, P2RY2, P2RY8, PLEKHG7, SOX1, TXLNB, UROC1, OR2AT4, HNF1A, LTF, LTB, ZNF683, C9, S100G,
GDF10, TLR8, CXCL11, UCN, ENDOU, S100A14, BTNL9, RETNLB, CRYBB3, GLOD5, GOLGA6C, HAVCR1, HKDC1, MAB21L3, TRIM50, KLHL6, DQX1, RSAD2, EREG, CLC, TCEA3, ZNF703, DYDC1, RAD51AP2, HSD17B13,
EHF, HCRT, DRD5, EVPLL, GCGR, CAPSL, GPR149, KCNA5, GBX1, LRRN4, FKBP1C, C22orf31, GOLGA8H, GOLGA8N, DCN, RGS8, RASGRP3, PPP1R14D, CER1, RAB40AL, ASTL, KCNV1, ITGB3, SCNN1B, IP6K3,
TAGAP, UPK1A, KRT12, CYP3A43, SHOX, CD8B, TRPM1, LCP2, SP100, DDX4, WFDC10A, FUT3, SLITRK1, SLITRK6, ABHD1, ANXA1, RAB7B, PNLDC1, SMCO3, PRG2, ISLR2, CYP2D6, NEUROD4, AMER2, C5orf46,
GGN, PLA2G4E, APBB1, CERK, SQSTM1, ELAVL3, LYSMD2, KDM5C, URM1, NAA38, GXYLT1, MCM9, CDH26, SAP30L, DDIT3, CD200R1L, RRAS2, KLHL24, SLC17A7, SPINT3, SYT5, DUS1L, BID, RPAP2, FAM24B,
ARHGAP20, KDM4D, WDR20, DPYS, FLOT1, DDX43, GNG8, ADD3, THUMPD1, PLPP1, TMC4, C12orf42, DENND2D, PCSK1, SLC22A31, PCDHB14, SOX30, TMEM82, SLC5A8, ZEB2, TENM4, ZNF41, SERPINB9, KSR2, ADNP,
TMEM62, CCNL1, SDCBP, ARHGAP32, PTCHD4, PPP1R9B, CACFD1

Decreased expression (107):
- HIPK4 (homeodomain interacting protein kinase 4)
- AGBL1 (AGBL carboxypeptidase 1)
- ARG1 (arginase 1)
- UPP2 (uridine phosphorylase 2)
- ZSCAN22 (zinc finger and SCAN domain containing 22)
- MYCT1 (MYC target 1)
- ADIRF (adipogenesis regulatory factor)
- C19orf38 (chromosome 19 open reading frame 38)
- ECM1 (extracellular matrix protein 1)
- C8orf74 (chromosome 8 open reading frame 74)
- TMIGD3 (transmembrane and immunoglobulin domain containing 3)
- NUTM2G (NUT family member 2G)
- LKAAEAR1 (LKAAEAR motif containing 1)
- TMEM45B (transmembrane protein 45B)
- PTK6 (protein tyrosine kinase 6)
- TNFSF4 (TNF superfamily member 4)
- AZU1 (azurocidin 1)
- GRM6 (glutamate metabotropic receptor 6)
- LPO (lactoperoxidase)
- NLRP1 (NLR family pyrin domain containing 1)
- SFXN3 (sideroflexin 3)
- NEU4 (neuraminidase 4)
- SAMD15 (sterile alpha motif domain containing 15)
- ASB4 (ankyrin repeat and SOCS box containing 4)
- CISH (cytokine inducible SH2 containing protein)
- QRFP (pyroglutamylated RFamide peptide)
- CCNI2 (cyclin I family member 2)
- ALX3 (ALX homeobox 3)
- IRAG2 (inositol 1,4,5-triphosphate receptor associated 2)
- FCER1G (Fc epsilon receptor Ig)
- LSMEM1 (leucine rich single-pass membrane protein 1)
- PIWIL1 (piwi like RNA-mediated gene silencing 1)
- PVALEF (parvalbumin like EF-hand containing)
- LRG1 (leucine rich alpha-2-glycoprotein 1)
- CNTNAP4 (contactin associated protein family member 4)
- KAZALD1 (Kazal type serine peptidase inhibitor domain 1)
- CDH15 (cadherin 15)
- TNFRSF13B (TNF receptor superfamily member 13B)
- CACNA1I (calcium voltage-gated channel subunit alpha1 I)
- DNAI1 (dynein axonemal intermediate chain 1)
- OR8D4 (olfactory receptor family 8 subfamily D member 4)
- LOC124904942 (uncharacterized LOC124904942)
- UNC45A (unc-45 myosin chaperone A)
- C1orf210 (chromosome 1 open reading frame 210)
- APLP1 (amyloid beta precursor like protein 1)
- MCUR1 (mitochondrial calcium uniporter regulator 1)
- NBPF10 (NBPF member 10)
- PI4K2A (phosphatidylinositol 4-kinase type 2 alpha)
- DIS3L (DIS3 like exosome 3'-5' exoribonuclease)
- GATAD2A (GATA zinc finger domain containing 2A)
- HSD17B6 (hydroxysteroid 17-beta dehydrogenase 6)
- FKBP1A (FKBP prolyl isomerase 1A)
- ZNF585B (zinc finger protein 585B)
- NT5DC3 (5'-nucleotidase domain containing 3)
- CILK1 (ciliogenesis associated kinase 1)
- FBH1 (F-box DNA helicase 1)
- SLC50A1 (solute carrier family 50 member 1)
- ASRGL1 (asparaginase and isoaspartyl peptidase 1)
- UBE2Z (ubiquitin conjugating enzyme E2 Z)
- NECAB3 (N-terminal EF-hand calcium binding protein 3)
- ASB18 (ankyrin repeat and SOCS box containing 18)
- SMTNL2 (smoothelin like 2)
- C19orf84 (chromosome 19 open reading frame 84)
- IGFBP6 (insulin like growth factor binding protein 6)
- ABCC2 (ATP binding cassette subfamily C member 2)
- MEIOB (meiosis specific with OB-fold)
- CELA2B (chymotrypsin like elastase 2B)
- PRR19 (proline rich 19)
- RRBP1 (ribosome binding protein 1)
- PLCL1 (phospholipase C like 1 (inactive))
- RAMP1 (receptor activity modifying protein 1)
- CTSK (cathepsin K)
- KIAA1143 (KIAA1143)
- RBM8A (RNA binding motif protein 8A)
- ATP2B1 (ATPase plasma membrane Ca2+ transporting 1)
- TIMM44 (translocase of inner mitochondrial membrane 44)
- FOSL1 (FOS like 1, AP-1 transcription factor subunit)
- TCF7L2 (transcription factor 7 like 2)
- POLR1D (RNA polymerase I and III subunit D)
- ITPRID1 (ITPR interacting domain containing 1)
- NDRG3 (NDRG family member 3)
- IMMT (inner membrane mitochondrial protein)
- FNIP1 (folliculin interacting protein 1)
- IDH1 (isocitrate dehydrogenase (NADP(+)) 1)
- RNF141 (ring finger protein 141)
- ZNHIT6 (zinc finger HIT-type containing 6)
- NAPA (NSF attachment protein alpha)
- IGSF3 (immunoglobulin superfamily member 3)
- ZNF155 (zinc finger protein 155)
- ZNF157 (zinc finger protein 157)
- RPL38 (ribosomal protein L38)
- DUSP16 (dual specificity phosphatase 16)
- CCDC69 (coiled-coil domain containing 69)
- FECH (ferrochelatase)
- ZNF346 (zinc finger protein 346)
- AFG3L2 (AFG3 like matrix AAA peptidase subunit 2)
- CCDC157 (coiled-coil domain containing 157)
- METTL26 (methyltransferase like 26)
- CEACAM19 (CEA cell adhesion molecule 19)
- CAMK4 (calcium/calmodulin dependent protein kinase IV)
- EIF4A2 (eukaryotic translation initiation factor 4A2)
- FAM219B (family with sequence similarity 219 member B)
- RIC8A (RIC8 guanine nucleotide exchange factor A)
- PPID (peptidylprolyl isomerase D)
- TNIK (TRAF2 and NCK interacting kinase)
- BAG2 (BAG cochaperone 2)
- GGT1 (gamma-glutamyltransferase 1)
